Set: FancC mature mouse B cells Knockout GSE76634
Species: Mus musculus
Database: Enrichr library RNA-Seq Disease Gene and Drug Signatures from GEO
Study: GSE76634
Set type: genes differentially expressed between conditions of a GEO RNA-seq study
Resource: http://www.ncbi.nlm.nih.gov/geo/

Up-regulated or higher (499):
Suz12, Rps12-ps3, Hvcn1, Gm10052, Rpl14-ps1, C1qa, Plaa, Gnas, Tgoln1, Gm9843, Ubc, Rpl7, Iglc2, Cmip, Rpl35rt, Uba52rt, Slc25a25, Tent5c, Sla, Scpep1, Kdm6b, Prxl2a, Pak2, Elovl5, Rpl18a,
Rhoa, Naa50, Tpt1-ps3, Smad3, Cdc27, Hba-a1, Ets1, Zhx2, Slc3a2, Rps8, Plcxd2, Dusp4, Rpl13a, Rps15, Tax1bp1, Zbtb2, Sde2, Zc3h15, Nfatc3, Me3, Zfp36, Zfp622, Irs2, Rack1, Atp6v1h,
Csnk1e, Gm12918, Vapa, Rlim, Tmed7, Abi1, Tpst2, Rpl26, Rpl4, Ankrd33b, Matr3, Rpl24, Ddit3, Irf2, Oser1, Grap, Rpl38, Hspa1b, St13, Mafk, Il6st, Rnf157, Ca2, Plac8, Ms4a4c,
Rpl36a-ps2, Etf1, Kras, Rap1b, Satb1, Rplp1, Stk17b, Slc7a1, Iglv2, Rpl32, Bcl2l11, Rps23, Irak2, Gypa, Myc, Retreg1, Ago2, Cd274, Hif1a, Rps27a, Eif2ak3, Mcm2, Rpsa-ps10, Csrnp1, Cd69,
Tra2b, Rps14, Plk2, Rnf115, Rps19, Nampt, Rps7, Spib, Ramac, Kpna1, Rpl27a, Tsc22d3, Myo1e, H2-Eb1, Iglv1, Phf23, Naca, Igkv1-135, Rps17, Pik3ip1, Sgpl1, Cyfip2, Bhlhe40, Fyn, Rps9,
Snx5, Stk40, Rpl3, Hnrnpf, Ppp1r16b, Eif3f, Rps5, Sdcbp, Eif3a, Ptp4a1, Rilpl2, Tpd52, Rps18, Mob4, Atf4, Gm10076, Tmcc2, Eif3d, Ube2l6, Gm13237, Slco4a1, Tomm20, Rpl34, Gpd2, Dnajb9,
H3f3b, Ctse, Lrrc8d, Dtx1, Gtpbp4, Irf2bp2, Snx13, Rps28, Ighm, Sh3glb1, Sypl1, Gem, Cd93, Rpl18, Sema7a, Rbm17, Gm7334, Rps6, Ezr, Rpl23, Lamp1, mt-Nd3, Ubb, Kbtbd2, Serbp1,
Ptbp3, Pim1, Fcna, Rps13, Map3k1, Tpt1, Ibtk, Eif3h, Stt3b, Nop53, Junb, Arid5a, Gramd2b, Gm4294, Rps27a-ps3, Tab2, Gna13, Rps20, Golph3, Otulin, Pip5k1a, Fosb, Cox7a2l, Rpl11, Wbp2,
Eef1a1, Odc1, Peli1, Jmy, Ddx24, Bri3, Pcyt1a, Rpl41, Spin1, Pfdn5, Ube2g2, Rpl31, Rps16, Morf4l1, Rpl22, Cct2, Gdf15, Ppp4r2, Tcf12, Eif2s3x, Twsg1, Capza2, Abcg1, Tspan13, Eef2,
Pim3, Rpsa, Rps24, Tspan14, Zbtb10, Npm1, Rpl22l1, Nfe2l2, Klf6, Laptm5, Gpx1, Bpgm, Rplp0, Gm45234, Ifnar2, Rps3, Gm15500, Rpl6, Cox4i1, Ccl3, Ddx21, Pnrc2, Tatdn2, Wipf1, Rps11,
Dyrk1a, Gla, Mideas, B3gnt7, Rpl27-ps3, Maff, Crem, Adm, Ilf3, Snca, Rnf2, Nr4a1, Slc7a5, Zfand5, Clint1, Mreg, Lars2, Rpl15, Bcar3, Yy1, Rragd, Eif3m, Mctp2, Gm15427, Hspa1a,
Usp6nl, Zeb1, Rpl36a, Rpl36al, Cops2, Arl5b, Lamc1, Gm29216, Alas2, Cab39, Hba-a2, Rpl39, Mtrnr2l7, Vps37b, Rps29, Rpl9, Tgif2, Tent2, Atp6v1a, Ifrd1, Rnf138, Egr1, Herpud1, Ahcyl, Dennd4a, Rad23b,
Lin7c, H2-Aa, Lsm14a, Ubald2, Otud7b, Eif5, Ccr7, Susd6, Ppp1r15a, Sik1, Rpl37a, Rpl30-ps9, Plau, Hsp90ab1, Litaf, Irf4, Srsf4, Sdc4, Phlpp1, Gm9794, Vcam1, Gm7536, Epb41, Foxo1, Rps15a,
Dip2b, Pink1, Rps27, Serp1, Fnip1, Btg1, Rgs2, Hmgn1, Mapk6, GM20390, Hnrnpul1, Gm9385, Gm6863, Rpl39-ps1, Fam107b, Eif2s2, Ehd1, Kcmf1, Rps4x, Hmga1, B4galt1, Mef2c, Xpo7, Arf6, Eif3e,
Rpl30, Canx, Zfp106, Miga1, Igkc, Hmox1, Ftl1, Rpl10, Gns, Rpl12, Plek, Rps7-ps3, Selenot, Rpl19, Rpl13, Rpl28, Gm10275, Uba52, C1qb, Elf1, Ets2, Rps10, Scaf11, Jun, Dmxl1,
H2-Ab1, Ubqln1, Sun2, Cnbp, Rpl10a-ps1, Slc4a1, H1f2, Rps23-ps1, Nfkbid, Ube2j1, Cd83, Hmgb2, Rae1, Tbc1d15, Nfe2l1, Rps21, Pcmtd1, Rragc, Rps3a1, S1pr1, Larp4, Ric1, Gtf2h1, Bbc3, Eef1b2,
Rap1a, Tmed2, Pabpc1, Cnr2, Caprin1, Sars1, Adipor1, mt-Co2, Dnaja2, Gabarap, Ero1b, Jchain, Patl1, Gm8797, Dusp16, Pik3ap1, Taf5l, Atp6v0d1, Emd, Hbb-bt, Per1, Mnt, Rplp2, Eif1, Rgs1,
Cct7, Cd2, Fau, Ghitm, Atp5f1b, Serinc1, Slc29a3, Smc6, Plekhf2, Rpl35a, Adgre5, Itgb3, Hbb-bs, Rhoh, Srgn, Rps16-ps2, Atf3, Got1, Cdr2, Nub1, Chmp4b, Atp6v0c, Fech, Gatad2b, Ildr1,
Sirt1, Tagap, Atg12, Tnfrsf26, Ctsb, Mkrn1, Ube2h, Erbin, Kdm2b, Gfi1, Tle3, Rps6-ps4, Gpbp1, Fth1, Ripk2, Ubb-ps, Snap23, Coq8a, Ccni, Cyba, Csde1, B2m, Btf3, Hs3st1, Arrdc3,
Smndc1, Dennd5b, Traf4, Nfkbie, Fam167a, Pcbp2, Scd1, Timm23, Ebf1, Kpna4, Abce1, Manea, Rpl37, Cnot6l, Ccl4, Cxcr4, Ptges3, Rpl8, Rsad2, Ctsd, Ppp1cb, Gm4366, Rasgef1b

Down-regulated or lower (499):
4930523C07Rik 9930111J21Rik2 Abca1 Abca7 Ablim1 AC149090 Acap1 Acin1 Acox3 Actb Actg1 Adar Adcy7 Add3 Aff4 Ago1 Akap13 Akap8 Akap9 Akna Aldoa Anapc5 Ankhd1 Ankrd11 Ankrd44
Ankrd52 Apc Apobec3 Apoe Arglu1 Arhgap17 Arhgap30 Arhgap4 Arhgap45 Arhgdib Arhgef1 Arhgef18 Arid1a Arpc1b Arpc5 Ash1l Atp13a1 Atp13a2 Atp2a3 Atp6-ps Atrx Atxn2l B4galnt1 Baz1a Baz2b
BC005537 Bcl7a Bclaf1 Bin1 Birc6 Bltp1 Bltp2 Bod1l Bptf Brwd1 Btg2 Btk Btla Calm1 Cbl Cbx7 Ccdc88c Ccnl2 Ccnt2 Ccr6 Cd19 Cd22 Cd37 Cd52 Cd55
Cd72 Cd74 Cd79a Cd79b Cdk11b Cdk13 Celf1 Cep350 Cerk Cfl1 Chd6 Chd8 Chst3 Cic Ciz1 Clcf1 Clec2i Clk1 Cmah Cnn2 Cnot1 Cntrl Colgalt1 Copa Coro1a
Cpsf1 Cpsf6 Csk Ctdsp2 Ctnnb1 Ctsh Cybb Ddb1 Ddx17 Ddx3x Ddx46 Ddx5 Dennd4b Dgka Dgkz Dhx9 Dido1 Dnajc7 Dock10 Dock2 Dok3 Dpp8 Dync1h1 Eif4a1 Eif4a2
Eif4g1 Eif4g2 Eif4g3 Eif5a Ep300 Ep400 Epn1 Eps8l1 Esyt1 Etnk1 Ewsr1 Fam111a Fam193b Far1 Fbxl20 Fcer2a Fcgr2b Fcmr Fcrla Filip1l Fkbp8 Flna Fmnl1 Fnbp1 Fnbp4
Fryl Fubp1 Fus Gabpb2 Ganab Gbp9 Gcn1 Gdi1 Gga2 Gigyf1 Gimap3 Gimap6 Gimap8 Gm28438 Gm28661 Gmip Gnai2 Gon4l Gpd1l Gpr137b Gramd1a Grk2 Gtpbp2 Gvin1 Gvin3
Gvin4 H2-D1 H2-K1 H2-Ob H2-Q4 H2-Q7 Hcfc1 Helz2 Herc1 Herc2 Herc4 Hip1r Hnrnpa1 Hnrnpa2b1 Hnrnpa3 Hnrnpdl Hnrnph1 Hnrnpl Hnrnpm Hnrnpu Hnrnpul2 Hsp90b1 Htt Huwe1 Icosl
Ifi203 Ifi209 Ighd Ikbkb Ikzf3 Il10ra Il17ra Il4i1 Il9r Ino80d Inpp5d Inpp5f Inpp5k Ints1 Ints7 Ip6k1 Irak1 Itga4 Itgal Itpr3 Itsn2 Ivns1abp Kctd12 Kdm2a Kif21b
Kmt2a Kmt2c Kmt2b Kmt2d Ktn1 Lax1 Ldb1 Leng8 Lilrb4b Lmbr1l Lnpep Lpgat1 Lrp10 Lrrk2 Lsp1 Luc7l2 Luc7l3 Ly6e Lyn Macf1 Madd Man1a Man2a2 Man2b1 Map4k2 Mapk8ip3
Marf1 Mast3 Mat2a Mau2 Mbnl1 Mcl1 Mdm4 Mdn1 Med12 Med13 Mef2d Mga Mif4gd Mknk2 Mlec Mllt6 Mlxip Mndal Mob1a Mpeg1 Ms4a1 Msn mt-Atp6 mt-Co1 mt-Co3
mt-Cytb mt-Nd1 mt-Nd2 mt-Nd4 mt-Nd5 mt-Nd6 Mycbp2 Myh9 Myo1c Myo1g Myo9b Ncf1 Nckap1l Ncoa3 Ndor1 Neurl3 Nfat5 Nfkb1 Niban3 Nisch Nktr Nop56 Notch2 Nr2c2 Nrdc
Nsd1 Nsmaf Nucleolin Numa1 Nup210 Nxf1 Oaz1 Odf2 Ogt Otud4 Pabpn1 Pan3 Papola Pag1 Parp1 Parp14 Pax5 Pcnx3 Pde2a Pde3b Pfn1 Phf20l1 Phip Pik3c2b Pik3cd
Pip5k1c Pitpnm1 Pkm Plec Pnisr Pnn Polr2a Pou2af1 Pou2f2 Ppp6r1 Pkd1 Prpf39 Prpf4b Prpf8 Prrc2a Prrc2b Prrc2c Ptp4a3 Ptprc Ptprj Purb Rac2 Ralgapa1 Ralgps2 Rapgef1
Rapgef6 Rasa3 Rasal3 Rasgrp2 Rassf2 Rbbp6 Rbm25 Rbm33 Rbm39 Rbm5 Rbm6 Rcsd1 Rere Rnf123 Rnf213 Rnf44 Rsrp1 Rubcn Sacs Safb2 Samd9l Samhd1 Sbf1 Sbk1 Sec11c
Sec16a Sec24c Sell Serinc3 Sesn3 Setx Sf3b1 Sfpq Sfswap Sh2b3 Shisa5 Sidt2 Siglecg Sipa1 Skic2 Slc12a6 Slc1a5 Slc25a3 Slc25a37 Slc28a2 Slfn2 Smap2 Smarca2 Smarcc2 Smchd1
Smg1 Smim14 Snrnp70 Son Sorl1 Sp100 Sp110 Sptan1 Srcap Add1 Srrm2 Srrt Srsf1 Srsf11 Srsf2 Srsf3 Srsf5 Srsf6 Ssh2 Stat1 Stat2 Stk10 Stk38 Supt20 Syk
Syngr2 Syvn1 Szt2 Taf1 Taok1 Tap1 Tardbp Tasor TAZ Tbc1d10c Tcf25 Tcirg1 Thoc2 Thrap3 Tia1 Tial1 Tln1 Tmbim6 Tmc6 Tmem131 Tmem131l Tmem245 Tmem259 Tmsb4x Tnfrsf13c
Tnrc6a Tnrc6b Tnrc6c Topbp1 Lcp1 Tpm3 Traf3ip3 Traf7 Trim11 Trim25 Trim30a Trim7 Trrap Ttc14 Ttyh3 Tuba1b Tut4 Ube2i Ubn2 Ubp1 Ubr2 Ubr4 Unc93b1 Usf3 Usp19
Usp24 Usp34 Usp7 Utp20 Vars1 Wdfy4 Wdr1 Wnk1 Xpo6 Ypel3 Zbtb37 Zc3h11a Zc3h7a Zdhhc18 Zdhhc20 Zer1 Zfc3h1 Zfp207 Zfp318 Zfp646 Zkscan3 Zswim8 Zzef1
